DCAF17
Homo sapiens, CM4AI KOLF21J CRISPRi Gene Perturbation Atlas, Harmonizome

Up-regulated genes (283):
ABI3 ACTR8 AKAP14 AKAP3 AKR7A3 ALX1 ANKRD7 ANXA8 APOA1 APOE ARFGAP3 ARHGDIG ASB4 ASMT ATG10 ATG4A ATP13A1 AXDND1 BAK1 BDKRB2 BFSP2 BGN BHMT2 BMP2 BNIP3
BSX BTNL9 C13orf46 C1QTNF4 C2orf78 C7orf78 C9 C9orf85 CAAP1 CARD6 CATSPERH CBLIF CCDC158 CCDC166 CCDC81 CCDC9B CCNY CD300A CELA2B CENPB CENPV CEP295NL CHRNA10 CHTF8 CKM
CLCNKB CLEC4C CLEC6A COL6A3 COL6A5 CPHXL2 CST4 CX3CR1 CXCL16 DCTN4 DDX11 DEGS2 DENND2A DGAT2L6 DLX3 DMRT1 DNAH7 DOCK7 DOCK9 DTX2 DTYMK EDRF1 EFCAB9 EMC10 ENTHD1
EVPL EZH2 F2RL2 FAM9B FBXL6 FCRLB FGF9 FRK FSHR FZD1 GALNTL6 GAPDH GBX2 GGACT GGT5 GID8 GINM1 GNG13 GNLY GNPDA2 GPR17 GPR68 GPR78 GPX1 GSC
GSC2 GUCY2C H2BK1 HLF HMX2 HORMAD1 HPD HRC HSD17B2 HTR3B IGFL2 IL31RA IL32 IL40 IP6K3 ISL2 ITIH2 ITM2C IZUMO4 JAML JUNB KCNA5 KCNA7 KCNH3 KCNJ4
KCNK15 KCNK18 KIAA1549L KIAA2012 KISS1 KLHDC8A KRT222 LAIR1 LARGE1 LMOD3 LOC107986837 LRP3 LRRC14 LRRC37A3 LRRC63 MAB21L1 MAGEB4 MAMLD1 MAP3K2 MAPK11 MARCHF4 MATCAP2 MCRIP1 MDGA1 MEI1
MEIKIN MEIS1 MEN1 MGA MICAL2 MKRN1 MLKL MMP12 MMP19 MOS MUC16 MYBPHL MYOM3 MZB1 NACA2 NANP NCR3LG1 NEK4 NKAPD1 NKTR NLRP2 NLRP9 NUTM2G NWD1 OLIG1
OMP OR51M1 OR56A4 OR9Q1 OTOGL PAX9 PCDHB12 PCDHB7 PCIF1 PDZD7 PEAR1 PGAM4 PGLYRP2 PID1 PIF1 PKN1 PLCXD3 PLD2 PLEK2 PNKD PPEF2 PRDM7 PROB1 PROX2 PSMB10
PTH2 PTPRB PVALEF QRFP RAB36 RACK1 RAPGEF4 RASGRF1 RASGRP3 RASL11A RAX RCBTB1 RGPD3 RNF17 RPS15A RPS2 RTBDN RTL9 RWDD1 RXFP2 S100A3 S100B S100G SAP25 SECTM1
SERINC4 SERPINB2 SERTAD1 SIM2 SLAIN2 SLC25A45 SLC35G5 SLC36A2 SLC36A3 SLC51B SLCO1B3 SLCO2B1 SLFNL1 SMPD3 SNTN SPATA22 SPATS1 SPEGNB SPINT4 STS SULT1A2 SURF6 TAF6L TARM1 TBKBP1
TLDC2 TLR1 TM4SF19 TMEFF2 TMEM179 TMEM275 TMEM40 TMEM45B TMEM86B TMPPE TSKS TSPAN3 TYR UBE2Q2 UCP3 WARS1 WASHC2C XKR3 YJU2B ZBTB40 ZC3H11C ZC3H12D ZCCHC18 ZMYND12 ZNF324B
ZNF483 ZNF501 ZNF540 ZNF541 ZNF710 ZNF763 ZNF98 ZSCAN20
